# CDK9 HCT116 knockdown GSE58107

Organism: Homo sapiens
Source: Enrichr library RNA-Seq Disease Gene and Drug Signatures from GEO
Set type: genes differentially expressed between conditions of a GEO RNA-seq study
Resource: http://www.ncbi.nlm.nih.gov/geo/

Up-regulated or higher (497):
NUFIP2, SYTL3, GALNT5, NOLC1, STK25, AGPAT4, BCL2L1, EIF2S1, NT5E, CLPTM1L, ACTG1, NPEPPS, PYGL, NADSYN1, WDR3, LRRC47, ADSL, SNRNP200, RACK1, TUBB, SH3RF1, S1PR3, AEN, SF3B2, CBX6,
TCOF1, CNN3, RAP1GAP2, DDOST, FAM120A, MYL12B, S100A10, EEF1A1, PGK1, SFN, CPSF1, KLHDC3, RPS5, HGS, EIF3B, FOXO3, FLNA, ATP6V1G1, NME1, PHB1, PES1, NTSR1, ANO1, IMP4, FDPS,
ATP2A2, JPT1, MAGEA2, PALLD, PLXNB2, CCT5, ITGA6, FAT1, PTP4A1, CIRBP, PGAM1, ENC1, TSR1, RIMBP3C, NIP7, LDLR, MID1, CFLAR, TRIB1, ITPR3, RRP7A, CAD, GRPEL1, SSRP1, BOP1,
MYO1C, PPAT, F11R, RAD23B, RPS2, FTH1, RUVBL2, GAPDH, SACK1A, PDCD11, RC3H2, MCL1, FERMT1, RNF141, INTS13, AMFR, NCLN, EEF1A2, BIK, SQSTM1, RPS25, DDX49, ANXA3, WDR46, RANBP2,
APEH, ABCC4, CAV2, MYH9, TP53INP1, KARS1, BCAR3, SLC2A1, SVIL, ABL2, YOD1, MTUS1, RPL3, SLC4A7, UNC13A, LSM4, JAG1, UHRF1, UBC, RAN, ZNF451, GTPBP4, S100A4, ARPC4, RPL12,
CSKMT, ZFP36L1, P4HB, VARS1, CLOCK, UTP20, ANKRD30BL, PTGES3, NOC2L, RPS3A, YTHDF2, ENO1, XPC, MCM2, CAB39, NME1-NME2, NOL6, STOML2, EIF4EBP2, ACACA, TXNRD1, RPS11, LMO7, GET3, CLDND1,
GNPDA1, LMNA, EIF3L, VDAC1, AHNAK, COL12A1, FLII, TES, EIF4G2, AP3S1, PUS7, POGK, PDPR, EIF4A3, HDLBP, PHB2, ADGRF1, MYO1E, MDM2, MYC, EIF4G1, KRT8, CAPN2, NOP2, MISP,
ELF3, TNFRSF10A, SETD7, ETF1, PA2G4, S100A6, NUP93, YBX3, POLR1A, DKK1, PRKDC, DHX30, CBX5, SMG1, SCD, TOMM40, NUP210, USP19, EIF6, MAL2, FEM1C, BICD2, SOCS6, MVP, SAP30BP,
MAPK9, NACA, RPL19, RNMT, ANKRD33B, PWP2, RPL32, MORF4L1, DUSP5, ERRFI1, TRIM16, AKAP12, HS3ST1, SACK1H, SPEN, GLS, ANXA2, VMA21, MAGEA3, PPEF2, NONO, TMEM33, UGCG, RPL7L1, TNFRSF10B,
DST, ATP9B, NPM1, BDNF, PDE4B, TMBIM1, CDK4, EZR, FOXK2, AHNAK2, HMOX1, MAPRE1, ZNF770, SMG1P1, FTSJ3, ESYT2, KHSRP, EPHA2, JOSD1, SAR1A, MSN, GEMIN5, NUP50, USP36, NRSN1,
ITGB4, URB1, GPI, EIF3D, DICER1, EGFR, NCOA4, TSC22D1, LLGL2, TRIO, ATL3, ACLY, CDKN1A, DDHD1, DOCK5, EHMT2, IREB2, GCLM, RPL10, ZNF587B, C1QBP, CELF1, ALDOA, CD109, LDHB,
PKM, SEC23B, DDX24, CCDC51, PAICS, NDUFB1, AXL, POLG, PFN1, SERPINH1, DDX56, KIAA2013, PGAM5, NFAT5, SF3A3, CD44, PIEZO1, XPO5, DNAJC10, MT1E, CSDE1, LAMB3, EEF1G, TPM4, CPA4,
TTLL12, SSR3, TRIM28, RSL1D1, TMSB10, AK3, AGO2, TTN, USP10, COTL1, RPAP2, MDN1, RPL23A, TXNDC5, AP3D1, TMEM45A, DYNC1H1, PYCR1, VTI1A, EEF1A1P5, TRMT1, KMT2A, PITPNC1, RPS10, DDX6,
RPL7A, CAPRIN1, ACSL5, GDA, HMGCR, CDH3, MGA, RPS8, EIF5A, KRT7, ADORA2B, ALDH1A3, DFFA, AIMP2, DHX37, PABPC1, EIF3G, VMP1, KRT18, CRK, PLCXD2, EEF1B2, RPN1, PSMA7, TMEM97,
GPRC5A, DDI2, SYNCRIP, CLUH, HMGA2, F3, CAV1, PPIA, DARS1, FDFT1, ZBTB20, NIBAN2, EBNA1BP2, ATP2B4, PDIA6, PLEC, DIS3, GCN1, GOLGA8B, RPL37A, PRMT1, PTPN14, CDC37, DDB1, PIP4K2B,
PFKL, IMP3, SERINC5, PRRC2B, ATP5PD, EXOC7, EIF4A1, SCRIB, MRPS23, GCAT, HERC2P2, FRAS1, WDR1, ZNF460, PYGB, BSG, ZBED2, HUWE1, LAMC2, CUL4A, ZNF778, TMED7, NECTIN3, GAS6, SON,
PRPF6, TUBA1C, SNU13, CCT7, EREG, KRT19, DUSP4, KRT13, KRR1, TGIF1, TPI1, ELAC2, SQLE, RPS7, PSMB4, S100A16, RPS6, GPS1, DDX23, TAF1D, IDE, CCNT1, DDX47, DHCR24, MYO10,
FLNB, EIF3I, CCT6A, TRAP1, SRRM2, FASN, SRPRB, WDR74, SMARCD2, RHOB, ACTN4, RRP1, SPINT2, MYL6, MSMO1, LRPPRC, CSTF3, PMAIP1, CYP51A1, HDGF, SUPT5H, UTP6, PRPF19, TASOR2, POLRMT,
HERC2, HSPA8, PRPF8, CCT3, NIPSNAP1, TRIM25, SMG1P5, NUP58, CTNNAL1, PFKP, SUMF2, TIPARP, CAPN1, MYL12A, EMP1, TNFRSF10D, RPL18A, ARPC3, LPCAT1, SLC39A14, RPS18, TNFRSF12A, CCND1, ITGB1, SENP3,
PNPO, NOPCHAP1, SUPT6H, MYOF, HMGCS1, PLK2, ARHGAP29, CPNE7, HAS3, UBR4, EIF3F, PIP4K2A, ACAT2, OTUD3, ANXA1, ZNFX1, SEC31A, ACTB, RPS4X, YBX1, MPRIP, MCM5

Down-regulated or lower (497):
KIF20B, EIF4E, SDCBP, HSP90B1, MT-ND5, NBAS, DPY19L1, CPOX, YWHAE, DDX52, ID1, LMAN1, UBA2, MORF4L2, STT3B, RPL34, CLIC4, ACSL4, HERC1, ZNF518B, PSD3, CHUK, BACH1, DDX60L, SP3,
AGPAT5, ADAM9, RPL13A, MTHFD2, HNRNPC, SS18, TBL1XR1, DEPDC1, IARS2, PPP1CC, EIF2S2, H3C10, H4C4, HSPA9, MATR3, DCUN1D1, GFPT1, CMTM6, RPRD1A, HMGB1, NUSAP1, PHGDH, IBTK, ZRANB1, TNPO3,
MT-ND2, DDX17, PAM, EEF2, CYB5B, HELLS, H1-4, ATP6V1A, FBXO21, FAM91A1, ZDHHC20, ATP11B, TMX1, LMNB2, LNPEP, HNRNPR, H2BC15, IGF2BP3, HNRNPK, LANCL1, MACF1, LRBA, CDK1, MTAP, ANLN,
XPOT, RPS20, TGFBR1, ETNK1, RPS24, MT-CO2, OSTC, SNX13, MTDH, GTF2A1, TRMT11, ARL5A, RPL5, ITPRID2, GSR, PTMA, SMC4, NARS1, AP000769, TMED2, SYNE2, RPL8, RNF168, KNTC1, ZYG11B,
ACSL3, RPL17, ARL6IP1, FUBP1, UTRN, RPS15A, UHMK1, ATP11C, MRPL42, RPL7, SLK, LPGAT1, IMPDH2, RSL24D1, PRC1, UBB, H1-0, ATF4, H4C11, EIF4B, NAMPT, ATP5F1A, HSP90AB1, RPL23, PHF6,
OSBPL8, RAP2A, BNIP2, STAG2, AZIN1, ZNF518A, NAPG, ADAM10, CDK9, ITGAV, CCDC186, CANX, EIF4H, INTS8, PBK, GOLGB1, ITGA2, CTDSPL2, HMGB3, SMARCA1, DLGAP5, RBPJ, RPL4, ARPP19, SLC38A2,
PPP4R2, ATP13A3, NAE1, RPS12, PLRG1, GPSM2, PSMD12, MT-ND6, MT-CYB, TRAM1, SAT1, MCM4, RAD21, ANP32E, NEK2, DLD, NAA15, DEK, GLCE, H3C1, CDC42, SEL1L3, H2AC13, SRSF2, SCAMP1,
GHITM, CENPE, PTAR1, ZBTB41, ARL5B, ABHD10, CALM1, TRIM59, SPAG9, SETX, ZC3H11A, RPS6KB1, BROX, TMPO, PARP1, HNRNPA1, PDCD4, COPB1, DDIT4, BMPR1A, PLS1, YWHAZ, MT-ND4, PRDX3, H3C15,
ANXA6, AGPS, APLP2, GAPVD1, ARHGAP5, MAPK1, TAF2, PTP4A2, HDAC1, VDAC3, ZNF644, SLC5A3, H4C2, HAPSTR1, H2AC17, ARHGAP11A, KNL1, PRKAR1A, UBE2D3, ID2, UBR3, SLC39A10, SOX4, CEP97, SKA2,
EIF2S3, PTEN, MTREX, KLHL24, H3C14, CDC27, TTK, RP1-34B20, RABGGTB, TRA2B, CREBZF, CPD, H2AC19, USP9X, HSP90AA1, CTNNA1, HSD17B4, EIF3E, EIF4A2, H4C8, GNAI3, YES1, BUB1B, CKAP5, PDIA4,
DNAJA2, TARS1, CHD2, H4C16, H2AC7, H2AC15, ITCH, PHIP, DHX40, RHOBTB3, CENPF, EIF3CL, USO1, FAM199X, GOLGA4, IQGAP1, H4C5, DDX3X, SLC39A9, H2AC11, H4C1, TOP2A, HNRNPA2B1, ASPM, SRSF10,
RB1CC1, RPL41, BCLAF1, PDP1, MBNL1, CAST, STRN3, PPP1CB, NDC1, RDX, PRKACB, FAM3C, RBM39, AP1AR, NBN, HYCC1, CTNNB1, TUBA1B, THRAP3, H2BC5, ARHGEF12, ESRP1, USP34, BIRC5, MAN1A1,
MMADHC, ACAP2, CSNK1A1, CAPZA1, NR1D2, PSIP1, KIF14, SMC3, IPO7, SPCS3, H2BC26, SF3B1, RPL27A, RACGAP1, SEC62, CCNG1, BUB3, MTRNR2L12, G3BP2, EIF2A, HSPA13, SEC23A, PPP2R5C, MIB1, DSE,
PTBP3, SCRN1, OAT, LIN7C, H2BC4, FKBP5, HNRNPH1, TMBIM6, SLC25A3, HSPA5, PLS3, HSPA1B, RBM3, DCP2, DCBLD2, H2AX, MPP7, MT-ND1, PAFAH1B2, KITLG, H2AC14, ZBTB10, XPO1, BUB1, PPP6R3,
H2BC13, PAPOLA, H2BC18, LIFR, LMNB1, H4C14, CCNB1, FER, DMXL1, CD164, SBNO1, CD2AP, SMAD5, TULP4, PSAT1, CYP24A1, H2AZ1, INTS6, STARD4, CARS1, ARHGAP19, EIF5, H2AC25, MLEC, HSPA4L,
IVNS1ABP, RPL15, ARMC1, H2BC17, ZNF638, TMEM41B, PCNP, HNRNPDL, TMSB4X, RPL38, RPSA, GLUL, CLTC, HECTD1, SRSF3, SMARCA5, SUB1, ATP5F1B, MT-ATP6, RBFOX2, MAN1A2, SLC44A1, H2AC4, SERBP1, ADGRG6,
NUCKS1, CDCA7L, H3C2, LRRC75A, TNPO1, CAPZA2, BZW1, DDX5, SFXN1, CXADR, CDCA2, PDZD8, SMCHD1, GPAT3, CYCS, LBR, USP33, GOLM2, PPP1R12A, TRIM2, ERI1, SPTBN1, CUL5, CLCN3, ABCC2,
SRSF1, RPLP0, H2AC6, GPD2, H2AC18, ARHGAP12, LAPTM4B, HLTF, ODC1, CHML, TM9SF3, COPB2, H2AC12, UBR5, EIF3A, HADHA, HSPD1, NCAPG, ASNS, ECT2, SLC7A11, CEP350, H3C12, H4C3, IL6ST,
NAP1L1, KIF5B, RIF1, ANKRD50, ARCN1, FYTTD1, RRM2B, ATP2B1, CCNC, PJA2, ATAD2, CAND1, ARHGAP18, MAT2A, SLC38A1, RPL24, CDC50A, H2BC11, PTK2, STMN1, NAA50, BRWD1, H2AC20, ZDHHC2, C6orf62,
RPS3, PLLP, LGALS1, PCDH7, H1-2, MSI2, DNAJC3, ACOX1, TOP2B, H3C13, PDS5A, ABCD3, METTL15, SINHCAF, SRPK1, ID3, SRSF6, VPS35, SLC16A1, B2M, RO60, TCP1

Study: GSE58107
